Diclofenac-3.5 mg/kg in Corn Oil-Rat-Liver-5d
Rattus norvegicus, Enrichr library DrugMatrix

Set type: genes differentially expressed in rat or human cells and tissues after a compound
Resource: https://ntp.niehs.nih.gov/drugmatrix/

Up-regulated or higher (331):
Spp2 Selenof Pdia3 Nrep Ccdc47 Marchf6 Ugt2b15 Pkig Gstm1 Ctsc Cpb2 Vps25 Pemt Fads1 Polr2g Serf2 Htra1 Dcxr Pitpnb Ndufb8 Vtn Prdx4 Tmem97 Hspb8 Snrnp25
Tmt1a Mst1 Slc10a1 Tnfrsf9 Cp Rpl23 Mal2 Ltap1 Cox14 Slc25a20 Acadm Cdk1 Plk2 Tmem218 Akr1c14 Tcea3 Ephx1 Serp1 Mbl1 Akr1d1 Tuba1b Tram1 Timm8a1 Ier2 Wbp2
Aldh3a2 Col18a1 Hmgb2 Atp5pb Babam2 Sec11c Pdlim1 Sc5d Adipor2 Pgk1 Fmo5 Fcgrt Nsdhl Ebp Tmem256 Smpd1 Fahd1 Fkbp1a Snw1 Pnp Cops9 Kansl2 Lamtor1 Kynu Yipf5
Tent2 Hbp1 Use1 Fam98a Prc1 Hspe1 Mbd3 Atp5mc3 Pdk2 Sephs2 Cpq LOC685548 Uxt Psme1 Slc27a2 Ciapin1 Id3 Psmc1 Ctsd Cd63 Selenop Ces1c Skap2 Abcb11 Inmt
Hacd2 Cstb Upb1 Gars1 Ftcd Emc3 Pnrc1 Pdia4 Cavin3 Gdf15 Litaf Casp4 C17h6orf62-ps1 Sar1b Nae1 Tspan12 Taf11 Abhd14b Rab11a Pgrmc1 Isyna1 Hsd17b2 Ptgr1 Fabp7 Ahcy
Ubl4a Puf60 Bzw1 Tubb4b Cdc42 Ubqln1 RGD1565157 Kat2b Tmed2 Yrdc Sdf2l1 Serpind1 Thada Vps29 SULT1C1 Ndufa10l1 Ethe1 Serpina10 Ca3 Sult1e1 Cpt2 Tfam Gmppa Rab38 Adtrp
Macrod1 Cisd1 Tpp1 Ube2b Sec11a Havcr1 Sigmar1 Plg Lmbrd1 Vnn1 Ctsf Pmvk RGD1564906 Msmo1 Ppp1cb Tprg1l Mrpl15 Tcp1 Hnrnpu Glyatl2 Vdac2 Hpn Rbp1 Echs1 Comt
Slc38a3 Calm2 Ywhah Cast Timm10 Ppif Gamt Ddc Fmo1 Yme1l1 Rnf10 Timm23 Cyb5a Clk4 Cox7a2l Psmd11 Itih4 Abcd3 C4bpa Bcap31 Pmpca Peli1 Mpc1 Manba LOC120101643
Thnsl2 Mrps24 Parl Pon1 Iah1 Psma4 Trir Hspb3 Hprt1 Grpel1 Gsta2 Alcam Dram2 Lamp2 Psmd6 Mrps25 Ube2v2 Lsr Apcs Wfdc2 Chkb Cyp3a18 Pttg1ip Taldo1 Nfe2l2
Erlin1 Mrps7 Cyp2c11 Cideb Dpys Txndc15 Gtf2b Ppm1b Rab3ip Dnpep H1f0 Npm1 Aadac Fads2 Kansl1l Gstt3 Znrf1 Guk1 Ndufb11 Idi1 Selenow Cycs Srsf5 Cyp2a2 Acad8
Timm13 Copz1 Slc25a10 Swi5 Gadd45gip1 Rpl12 Atp5f1d Osgin1 Slc6a13 Lrp11 Mterf4 HSD3B Fcf1 Agxt2 Acsl3 C9 Ndufa5 Nipsnap1 Slco1a1 Qprt Spcs3 Bckdhb Otc Xylb Rnh1
Sec22b Canx Nedd4 Apeh Slc2a2 Dmgdh Rdh11 Dhrs1 C13h1orf115 Pbld1 Gdi2 Ncln Golga7 Hmgcs1 Lcat Abcc2 Mrfap1 Apoa1 Pnrc2 Ppp1r3c Pef1 Mtch2 Reln Gusb Pccb
Psma6 Iars1 Acaa2 Serpina3c Arpin Dio1 Ppp1cc Stt3b P4hb Hoga1 Med25 Ipo7 Micos10 Klkb1 Tmem176a Ubr5 Tmem14c Mtarc1 Zfx Cept1 Alb G3bp2 Gadd45a Slc37a4 Acsm2
Mrpl17 Retsat Me1 Rab29 Sub1 Cyp2c22

Down-regulated or lower (269):
Aadat, Abcc6, Abi1, Acaa1b, Acly, Acox1, Acox2, Acsl4, Acta2, Adh1c, Adhfe1, Adora3, Auh, Agt, Akr1a1, Aldh6a1, Amfr, Ang, Apoa2, Apoa5, Apoc1, Apoe, Arcn1, As3mt, Asgr1,
Asgr2, Asic3, Atp1b1, Atp5f1a, Atp5f1c, Atp5mc1, Atp5mc2, Atp5mf, Atp5po, Avpr1a, Azgp1, Bach1, C10h5orf15, C1qa, C2, C3, C4bpb, C7h8orf82, Capn15, Ccl6, Cd74, Cdc50a, Cdip1, Cdkn2c, Cdo1,
CES5, Cfi, Chchd3, Chpt1, Chst10, Churc1, Cib2, Cltc, Cmbl, Cox5a, Creg1, Creld2, Ctsh, Cyp1a2, Cyp2c6, Cyp2e1, Cyp51, Decr1, Dgat2, Dhrs3, Dnajc3, Uox, Dusp3, Ebpl, Ece1,
Eci3, Eef1b2, Eef1g, Ehhadh, Ei24, Eif3h, Eif5, Ephx2, Esd, Etfb, F5, Faap24, Fabp1, Fam162a, Fbp1, Fbxw5, Fcna, Fetub, Fgb, Fth1, G0s2, G6pc1, Gabarap, Gbe1, Gck,
Gclc, Gda, Ghdc, Gk, Glod5, Gnb1, Grhpr, Gsr, Gsta3, Haao, Hacl1, Hadhb, Hibadh, Hmga2, Hmgn1, Hrg, Hsbp1, Hsd17b10, Hsd17b12, Hspa5, Hspa8, Ibsp, Id2, Inhbe, Insig2,
Irak1, Isca2, Itih3, Kank1, Katnbl1, Kcna2, Kdelr2, Khk, Kmo, Lamp1, Ldha, Ldhal1, Lipc, Lman1, LOC120102456, Lrp1, Lypla1, Manf, Map2k5, Mgat3, Mgst1, Mif, Mrpl18, Mrps33, Mrps35,
Mrps5, Msrb1, Myd88, Ncl-ps1, Ndufa3, Ndufaf8, Ndufb7, Ndufs2, Ndufv2, Ninj1, Nipsnap3a, Nit1, Nlgn2, Nme2, Nptxr, Nqo1, Nudt4, Orm1, Os9, Pabir1, Pacc1, Pah, Papss2, Park7, Pcbp1,
Pck1, Pebp1, Pecr, Phb2, Plac8, Plpp3, Pon2, Popdc2, Ppa1, Ppp4r3a, Prdx1, Prg2, Prodh2, Prph, Psmb3, Pts, Pxmp2, Rab5if, Rack1, Ran, Rarres2, Rbbp7, Rbis, Rbm8a, Rcl1,
Reep6, RGD1561181, Rida, Rnase4, Rnaset2, Rnf130, Rpl10, Rpl10a, Rpl29, Rpl32, Rpl39, Rpl6, Rps11, Rps15, Rps17, Rps19, Rps20, Rps3a, Rps5, Rps8, Rpsa, S100a9, Scp2, Sdc2, Sdhb,
Serpina3m, Serpina3n, Serping1, Sert1, Shmt2, Slc38a4, Slc7a9, Slco2b1, Slpi, Smad5, Smim14, Srd5a1, Stac3, Stard10, Suclg1, Sult1a1, Sult2a1, Sumo3, Tacr1, Tgoln2, Tln2, Tmed9, Tmem150a, Tmem205, Tnf,
Tnfaip1, Tnfsf12, Tpt1, Tsc22d1, Tsku, Tspan31, Tst, Ubl3, Ugp2, Uqcrh, Urah, Vdac3, Vegfa, Vmp1, Vps51, Wbp1l, Ybx1, Ybx3, Zfp36l1
